Gene list: CA-00-AR16_10uM
Species: Homo sapiens
Database: Harmonizome dataset NIBR DRUG-seq U2OS MoA Box Gene Expression Profiles
Description: Dose=10uM, (E)-2-(1H-Benzo[d]imidazol-2-ylthio)-N'-(5-bromo-2-hydroxybenzylidene)propanehydrazide, soluble adenylyl cyclase inhibitor targeting ADCY10 (Novartis, 135496218)
Link: https://pubchem.ncbi.nlm.nih.gov/compound/135496218
Set type: drug perturbation
Association: gene-drug perturbation associations by differential expression of gene following drug perturbation
Measurement: gene expression by RNA-seq

Increased expression (146):
PGK1 TPI1 GAPDH LOC112694756 KRT17 TMSB10 CA9 RPL37 GUK1 RPS19 S100A9 RPLP1 RPL36 C5orf46 ENO1 PHPT1 C1QL1 RPS5 RPS18 RPL18 RPS15 RPL28 RPS3 MZT2B MZT2A
PPDPF RPLP2 RPL18A EIF4EBP1 RPS27 FAM162A SERPING1 MRPL13 HCFC1R1 SERF2 DDTL C19orf33 TMEM258 OST4 NDUFA3 RPL41 RPL38 ZP4 ALDOC RPL37A RPS9 GPX1 RPL15 IER3 P4HB
METTL26 PLOD1 PFKL CST3 ROMO1 NUPR1 RPL35 LY6E MEA1 LAGE3 COX8A RPS10 IDH2 RPSA LCE1C METRN VKORC1 UBA52 C12orf57 TMEM134 LDHA ARLN ASL HSPB1 P4HA2
APRT RPL13A ENO2 RPL29 APOBEC3B RPS21 RPL27A TNIP1 RPS16 HDAC5 SELENOM GNPDA1 MYL9 RPL19 COX6B1 EDARADD TAGLN RPL35A GSTP1 PRDX2 KRTAP2-3 SSR4 TNNT1 C19orf53 WDR54
NDUFV1 KCNMA1 VPS28 SERPINE1 FAU GPX4 TMEM219 CENPX C19orf81 TLE5 ACTG1 RPL8 DDIT4 MFGE8 TIMP1 BLOC1S1 SH3BGRL3 CSRP1 BCL7C ZNHIT1 LSM4 UQCR11 RPL31 S100A10 GSDMD
RPL34 TPM2 PFDN5 ELOB SNRPD2 AURKAIP1 RACK1 RPS26 DTYMK RPS29 RPS17 RPS11 IL18 MFAP2 RPS4X MYL12B RPS28 NDUFA11 RPS2 LARP6 ETFB

Decreased expression (40):
DHRS2 HSP90AB1 BMP4 DNAJC5 MCM3 PRDX1 RIOX1 METAP2 GLIS2 CCT5 GNL3 SRFBP1 DNMT1 COPB2 HSPA1A EIF3C XRCC6 FASN PSMG1 RNPS1 EIF3B AFG3L2 IPO4 RCOR3 ELAVL1
PPM1G GCLM TM9SF4 RBM6 HMGN2 MCM5 ADAT3 MRFAP1 PIK3R4 SH2B2 PRPF40B SEC63 HSPD1 EID1 WASHC2A
